Gene set: UBAC2
Organism: Homo sapiens
Source: Harmonizome dataset CM4AI KOLF21J CRISPRi Gene Perturbation Atlas
Set type: gene perturbation
Association: gene-gene perturbation associations by differential expression of gene A following perturbation of gene B
Measurement: gene expression by RNA-seq
UBA domain containing 2.  (NCBI Entrez Gene Database, 337867)

Increased expression (249):
FAM3D, ZNF662, PCDHB1, SSTR1, SH2D7, SKOR1, SKOR2, CDKN2B, TKTL1, LRRC56, KCNJ9, SLC16A8, CSMD3, BTK, TMEM176A, ZNF99, PDILT, TMPRSS11A, RNF17, ENPP3, INHBC, EQTN, GIP, ROBO4, OR52A5,
RSPH6A, TMEM176B, TNC, ADH1A, CRX, TTLL2, PLK5, YY2, IFI6, GMNC, TMEM121, NPIPA3, NPIPA7, OXT, FAM216B, TRPC5OS, GLIS1, SLC28A3, SNX5, TNFSF18, WLS, VRK1, C11orf86, SLC39A5, SUSD2,
BIRC7, TRPV6, ARSI, TDRD9, C2orf80, TSHZ1, SPATA31H1, ST6GALNAC2, CLDN14, HTRA4, TBC1D3L, IGSF22, OR1C1, ASB4, MAGIX, ATP4B, HTR3E, VPS33B, MLANA, ZAR1, CES4A, CIMAP1D, LOC124903372, SMIM43, OR52P1,
GSG1L2, DNAAF6, ATP5MGL, ALKAL1, INKA1, HTD2, TTLL13, CCDC9B, MROH5, ZAR1L, AMHR2, ACTA1, SCN10A, CLIP4, CYP2F1, AMBP, TMIE, CACNA1G, PCDHA8, SLC35D3, PPP2R5B, COX7A1, ULBP3, OVOL3, VCX3B,
SAA1, PGLYRP1, OVOL1, CDKN2A, CCR9, EXOC3L1, TCF24, GLP2R, RUNX3, NAA35, TPTE, DNMT3L, CMPK2, OR56A3, UBQLNL, SERPINB12, BTNL8, AQP4, CXCR4, CPSF4L, NOX1, SCML4, CAMK2B, UBE2L3, ZNF703,
IGFBP7, CMPK1, DDX4, POU3F2, POU3F3, PLGLB1, CHRFAM7A, GBA3, NPPA, HSPA1L, RSAD2, GOLGA6B, SLC6A17, CAGE1, ART1, CSF1R, RIN1, OPTC, CPN2, TM4SF19, ZNF835, STRC, OR52N2, MZB1, SDS,
HTR1B, ACSBG2, ENTPD8, PCDHGA4, XK, NUPR1, DHH, SCARF1, HK3, C8G, TF, SCNN1D, ART4, PNMT, DBH, ANGPTL5, ANGPTL6, ANXA9, TGM2, IFNE, A1CF, ICAM1, PSMA8, KCNK15, MNX1,
OR6B1, WNK4, ICAM5, ISLR2, CD22, POLR1A, TPH1, PVALB, IL23R, SGCA, AQP1, ASGR2, TMEM86A, GALR2, ETV2, ACY3, VPREB3, RNF222, NWD2, PARP15, SNTN, CD8B, TRPM2, TECTB, ZNF804A,
PTGES, SLIT2, CYP27B1, TMEM123, BLOC1S6, CXCL17, ZSWIM7, DES, CNKSR2, THOC6, HSD11B2, RNF167, TIRAP, SUMO2, QPCTL, ARHGAP8, MARCKSL1, NT5C3A, BOP1, LRRC8D, GNAI2, MAP3K9, DFFA, SH3GL2, ZNF844,
JUN, GPX7, CYLD, MRPS23, CXADR, RND2, ADRM1, UBLCP1, ATAD5, PCBD1, DNAI4, DMGDH, SFRP2, DBI, NIPAL2, THUMPD2, POLR2K, GNE, SMIM12, UBP1, N4BP2L2, ZC3H13, EAF1, ETHE1

Decreased expression (123):
- UBE3D (ubiquitin protein ligase E3D)
- PARP12 (poly(ADP-ribose) polymerase family member 12)
- MMUT (methylmalonyl-CoA mutase)
- STK31 (serine/threonine kinase 31)
- MED13L (mediator complex subunit 13L)
- MON1B (MON1 vesicular trafficking associated B)
- CDK20 (cyclin dependent kinase 20)
- TFCP2L1 (transcription factor CP2 like 1)
- ZNF157 (zinc finger protein 157)
- SLC29A2 (solute carrier family 29 member 2)
- IL20RA (interleukin 20 receptor subunit alpha)
- PDE2A (phosphodiesterase 2A)
- SDCBP2 (syndecan binding protein 2)
- MIS12 (MIS12 kinetochore complex component)
- TCP11L2 (t-complex 11 like 2)
- PTPN13 (protein tyrosine phosphatase non-receptor type 13)
- SNX15 (sorting nexin 15)
- DDIT4L (DNA damage inducible transcript 4 like)
- NEFH (neurofilament heavy chain)
- HFE (homeostatic iron regulator)
- ZNF419 (zinc finger protein 419)
- WDR62 (WD repeat domain 62)
- PJVK (pejvakin)
- TPH2 (tryptophan hydroxylase 2)
- TNNC1 (troponin C1, slow skeletal and cardiac type)
- HACD4 (3-hydroxyacyl-CoA dehydratase 4)
- MANSC1 (MANSC domain containing 1)
- INMT (indolethylamine N-methyltransferase)
- NPLOC4 (NPL4 homolog, ubiquitin recognition factor)
- PHEX (phosphate regulating endopeptidase X-linked)
- TLL1 (tolloid like 1)
- ABCB4 (ATP binding cassette subfamily B member 4)
- ATP13A1 (ATPase 13A1)
- FEM1A (fem-1 homolog A)
- RASGEF1B (RasGEF domain family member 1B)
- CRIP3 (cysteine rich protein 3)
- NLRP7 (NLR family pyrin domain containing 7)
- CCDC63 (coiled-coil domain containing 63)
- TMEM171 (transmembrane protein 171)
- ACTG2 (actin gamma 2, smooth muscle)
- TNFRSF18 (TNF receptor superfamily member 18)
- ELF4 (E74 like ETS transcription factor 4)
- NR4A2 (nuclear receptor subfamily 4 group A member 2)
- SHD (Src homology 2 domain containing transforming protein D)
- ZSCAN22 (zinc finger and SCAN domain containing 22)
- OVCH2 (ovochymase 2)
- ZNF804B (zinc finger protein 804B)
- PTGER2 (prostaglandin E receptor 2)
- SYPL2 (synaptophysin like 2)
- POM121L2 (POM121 transmembrane nucleoporin like 2)
- OTOA (otoancorin)
- XIRP2 (xin actin binding repeat containing 2)
- SMIM47 (small integral membrane protein 47)
- DEPP1 (DEPP autophagy regulator 1)
- SPACDR (sperm acrosome developmental regulator)
- CFAP141 (cilia and flagella associated protein 141)
- CTSF (cathepsin F)
- N4BP2L1 (NEDD4 binding protein 2 like 1)
- AOC2 (amine oxidase copper containing 2)
- PCSK4 (proprotein convertase subtilisin/kexin type 4)
- ADAM11 (ADAM metallopeptidase domain 11)
- PIWIL2 (piwi like RNA-mediated gene silencing 2)
- NHLRC4 (NHL repeat containing 4)
- SLA2 (Src like adaptor 2)
- FRS3 (fibroblast growth factor receptor substrate 3)
- RBM44 (RNA binding motif protein 44)
- WBP2NL (WBP2 N-terminal like)
- CSPG4 (chondroitin sulfate proteoglycan 4)
- SCCPDH (saccharopine dehydrogenase (putative))
- MTMR3 (myotubularin related protein 3)
- ZSWIM1 (zinc finger SWIM-type containing 1)
- KCNJ13 (potassium inwardly rectifying channel subfamily J member 13)
- RAI2 (retinoic acid induced 2)
- KCNB1 (potassium voltage-gated channel subfamily B member 1)
- PCDHGA5 (protocadherin gamma subfamily A, 5)
- RASSF7 (Ras association domain family member 7)
- FXYD1 (FXYD domain containing ion transport regulator 1)
- TIMP3 (TIMP metallopeptidase inhibitor 3)
- SNAI1 (snail family transcriptional repressor 1)
- RBL1 (RB transcriptional corepressor like 1)
- TMEM106B (transmembrane protein 106B)
- MAP4K3 (mitogen-activated protein kinase kinase kinase kinase 3)
- FBXL4 (F-box and leucine rich repeat protein 4)
- PFDN5 (prefoldin subunit 5)
- DIDO1 (death inducer-obliterator 1)
- UBAC2 (UBA domain containing 2)
- PLCB3 (phospholipase C beta 3)
- DPP8 (dipeptidyl peptidase 8)
- TNIP2 (TNFAIP3 interacting protein 2)
- ENDOD1 (endonuclease domain containing 1)
- CALCR (calcitonin receptor)
- MAPT (microtubule associated protein tau)
- ZNF721 (zinc finger protein 721)
- PRDM5 (PR/SET domain 5)
- EPC1 (enhancer of polycomb 1)
- ADCY7 (adenylate cyclase 7)
- KLHL3 (kelch like family member 3)
- ERC2 (ELKS/RAB6-interacting/CAST family member 2)
- WFDC3 (WAP four-disulfide core domain 3)
- SORL1 (sortilin related receptor 1)
- CRHR2 (corticotropin releasing hormone receptor 2)
- PHETA2 (PH domain containing endocytic trafficking adaptor 2)
- ADAP2 (ArfGAP with dual PH domains 2)
- ATCAY (ATCAY kinesin light chain interacting caytaxin)
- ATPAF2 (ATP synthase mitochondrial F1 complex assembly factor 2)
- PPP2R3B (protein phosphatase 2 regulatory subunit B''beta)
- DET1 (DET1 partner of COP1 E3 ubiquitin ligase)
- PELI1 (pellino E3 ubiquitin protein ligase 1)
- SYT17 (synaptotagmin 17)
- MINPP1 (multiple inositol-polyphosphate phosphatase 1)
- PDPN (podoplanin)
- GORAB (golgin, RAB6 interacting)
- FRMD5 (FERM domain containing 5)
- ARHGEF26 (Rho guanine nucleotide exchange factor 26)
- PEX26 (peroxisomal biogenesis factor 26)
- SMIM20 (small integral membrane protein 20)
- SYNGR2 (synaptogyrin 2)
- MYO15A (myosin XVA)
- ERGIC1 (endoplasmic reticulum-golgi intermediate compartment 1)
- CYP2R1 (cytochrome P450 family 2 subfamily R member 1)
- TMTC2 (transmembrane O-mannosyltransferase targeting cadherins 2)
- HDGF (heparin binding growth factor)
- FAM117B (family with sequence similarity 117 member B)
